Organism: Homo sapiens
Source: BioGRID ORCS
Library: Brunello (human) (CRISPRn, knockout, Cas9)
Format: Pool, positive selection
Genes scored: 19115
Analysis: MaGeCK
Hit criterion: Score.1 (FDR) < 0.25
Study: Grodzki M (2022), PMID 35086559

Hits (39):
- Non-Targeting: FDR 0.00055
- CTSL (cathepsin L): FDR 0.00055
- CCZ1B (CCZ1B vacuolar protein trafficking and biogenesis associated): FDR 0.00055
- LYSET (lysosomal enzyme trafficking factor): FDR 0.00055
- ACE2 (angiotensin converting enzyme 2): FDR 0.00055
- SLC39A1 (solute carrier family 39 member 1): FDR 0.00055
- CCZ1 (CCZ1 vacuolar protein trafficking and biogenesis associated): FDR 0.00055
- GDI2 (GDP dissociation inhibitor 2): FDR 0.00055
- SLC12A9 (solute carrier family 12 member 9): FDR 0.00055
- CDH2 (cadherin 2): FDR 0.00148
- CTBP2 (C-terminal binding protein 2): FDR 0.00289
- WDR81 (WD repeat domain 81): FDR 0.00289
- SNX27 (sorting nexin 27): FDR 0.00419
- VPS35 (VPS35 retromer complex component): FDR 0.0053
- RAB7A (RAB7A, member RAS oncogene family): FDR 0.00561
- SELENOI (selenoprotein I): FDR 0.00588
- RMC1 (regulator of MON1-CCZ1): FDR 0.0108
- PEX10 (peroxisomal biogenesis factor 10): FDR 0.0157
- ACSL3 (acyl-CoA synthetase long chain family member 3): FDR 0.0248
- GNPTAB (N-acetylglucosamine-1-phosphate transferase subunits alpha and beta): FDR 0.0304
- ARPC5L (actin related protein 2/3 complex subunit 5 like): FDR 0.0431
- RNH1 (ribonuclease/angiogenin inhibitor 1): FDR 0.0509
- MED13 (mediator complex subunit 13): FDR 0.0523
- GATC (glutamyl-tRNA amidotransferase subunit C): FDR 0.0617
- STRADA (STE20 related adaptor alpha): FDR 0.0691
- SYT11 (synaptotagmin 11): FDR 0.0935
- F8A1 (coagulation factor VIII associated 1): FDR 0.0985
- WDR91 (WD repeat domain 91): FDR 0.0985
- MTMR9 (myotubularin related protein 9): FDR 0.104
- CSTF2 (cleavage stimulation factor subunit 2): FDR 0.142
- SDR42E1 (short chain dehydrogenase/reductase family 42E, member 1): FDR 0.178
- DERL1 (derlin 1): FDR 0.178
- GNPTG (N-acetylglucosamine-1-phosphate transferase subunit gamma): FDR 0.179
- PTCH1 (patched 1): FDR 0.183
- CLTC (clathrin heavy chain): FDR 0.206
- LUC7L2 (LUC7 like 2, pre-mRNA splicing factor): FDR 0.232
- CHD8 (chromodomain helicase DNA binding protein 8): FDR 0.249
- TBC1D23 (TBC1 domain family member 23): FDR 0.249
- KCNA5 (potassium voltage-gated channel subfamily A member 5): FDR 0.249

Screen: Increased resistance to virus in HEK293T/ACE2, Virus: SARS-CoV-2 (Strain UF-1) 0.3 MOI
A genome-wide CRISPR screen was carried out in HEK293T-hACE2 cells to identify host factors required for SARS-CoV-2 infection.|(File 7 HEKSARS MOI 0.3 MAGECK: MAGeCK HEK293T-Ace2 SARS-CoV-2 High MOI 0.3 initial infection day 10.)
Cells: HEK293T/ACE2 (Embryonic Kidney Cell Line)
Setup: Virus Exposure, 10 Days, Virus: SARS-CoV-2 (Strain UF-1) 0.3 MOI
Phenotype: response to virus
